Organism: Homo sapiens
Source: CM4AI KOLF21J CRISPRi Gene Perturbation Atlas, Harmonizome

Up-regulated genes (294):
ELFN2, LYST, CD300A, PDZRN4, ZFP57, ASB14, AP4B1, NLRC3, TRIAP1, UBAP1L, ALX1, KLB, UBE4B, ULBP3, NPR3, AMH, MROH7, SH3BP5, CAPN11, IQANK1, NMT2, IFI27, PPP1R3C, SPI1, PPP1R26,
CYB561D1, BMP6, TRPA1, HABP2, USP50, CFAP221, SNAP25, FOSL2, OC90, SLC22A8, YY2, FBXL19, CCNDBP1, TRPC3, NR1D1, PHLDA1, EFNA1, NCR3LG1, FER1L6, TOR4A, SERPINB9, TP53TG5, IDO2, ARHGAP15, FUT1,
DDX53, CXCL14, MZT2A, PRKAG2, CSTL1, HAPLN2, ATP5MGL, OPRM1, TM6SF1, NHLRC1, STEAP4, SUDS3, CHST5, SMTNL2, NRIP3, ATP5MG, KLHL10, IMPA1, SLC60A1, RASGRP3, TTPA, ACHE, SGK2, RRAS, MSR1,
MUC22, SHROOM2, TMEM201, ADAMTS18, NFX1, LMOD3, FAM186B, SMTNL1, CYP2C18, DCDC2, SPX, ALG1L2, CCNA1, SYPL2, CDC42SE1, SLC3A1, F13A1, SPMIP2, TNN, ARHGAP12, ARSI, CLEC4C, CXCL13, SLC2A5, FAM43A,
FKBP1C, HMGCLL1, PRELP, VIT, SEMG1, LGI1, PPARGC1A, PCDHGA7, SF3B2, GJA4, KLHL1, CLDN15, IQCJ, USP40, LMNA, ACOT1, INPP5D, ELN, GLIPR1L1, EMP1, IZUMO2, TPM2, LRMDA, PRH2, TAF9B,
XRN1, SURF6, TRPV2, MYO16, ESYT1, MINAR1, NLRP1, SIM1, TSPAN8, DCX, GMFG, DAP3, RBM38, OR2B6, CA9, DPRX, ARID5A, WDR5B, EQTN, TRIM47, ZEB2, HAP1, GPR146, NAP1L4, DHDH,
GLIS1, POPDC2, H3-5, GYS1, SMPDL3A, OR4D1, BDKRB2, SIN3A, ZNF34, ITGB1BP2, GTF2H1, TNNI3K, OOSP4A, PNMA8B, CH25H, B3GALT9, TFEC, NINJ2, SLC26A4, AFAP1L1, GDNF, MYRF, F11, TMC7, HTR3B,
CACNA1D, ACER1, VAC14, AFF3, COLEC10, MCOLN1, WBP2NL, CC2D1A, PCDHGB1, GALNT13, GFRA3, FRMPD2, RAB44, PDE1B, MYO6, CORO6, TNS4, LAMA4, MYZAP, THSD8, KPNA5, ARMC8, CCDC154, CCDC74B, SIGLEC10,
MAP1LC3C, CD8B, SOX7, DRP2, H2AC13, PLAAT4, MUC16, TGFB2, NOL4, DAAM1, ADTRP, KLF9, TNFRSF19, CYP2F1, TNFSF13, HFE, HIGD2A, MID2, CPN2, ZPLD1, PCDHB14, TMEM196, SPATA33, H2BC18, KRTAP13-4,
CNTN3, ALDH3B1, SERF1B, CACNG2, HAO2, LGALS9, TM4SF20, MGP, GNAT2, SP140, FAM86B2, MAMSTR, NFIX, RSPH14, SPATA32, GAD1, CCDC187, HES3, PROX1, BRDT, LGALS4, BIRC3, PNLIPRP2, H3C6, FAM131C,
HCN4, GP1BB, PLXDC1, HSDL1, ALK, PRB3, CXCL1, NOXO1, MAP1LC3B2, C1orf53, GDA, SLC36A2, RARS1, FAM76B, FAM110D, MOG, ABCB1, NPY5R, RPA4, PCDH17, GSTT2B, SLC35E1, DNAH12, ADCY10, ERFL,
WNT8B, SOHLH1, CMYA5, C5AR1, ATG9B, TMEM63B, PLEKHS1, DCAF4L1, F12, CCR6, SEPTIN14, ABCB4, CRABP2, ASCL2, ADH4, C7orf78, MCAM, KIT, LRRC69

Silenced gene: MNAT1
